BRD-K39716612_Fluvastatin sodium salt_MCF7_24.0_h_10.0_um
Homo sapiens, Harmonizome dataset LINCS L1000 CMAP Signatures of Differentially Expressed Genes for Small Molecules

Set type: small molecule perturbation
Association: gene-small molecule associations by differential expression of gene following small molecule perturbation
Measurement: gene expression by L1000 assay

Increased expression (59):
- TSKU (tsukushi, small leucine rich proteoglycan)
- CEACAM6 (CEA cell adhesion molecule 6)
- AHNAK (AHNAK nucleoprotein)
- HMGCS1 (3-hydroxy-3-methylglutaryl-CoA synthase 1)
- POSTN (periostin)
- IER3 (immediate early response 3)
- COL11A1 (collagen type XI alpha 1 chain)
- LSS (lanosterol synthase)
- MVP (major vault protein)
- CDC25B (cell division cycle 25B)
- TBC1D9 (TBC1 domain family member 9)
- INHBA (inhibin subunit beta A)
- FLOT1 (flotillin 1)
- CPB1 (carboxypeptidase B1)
- CAPN2 (calpain 2)
- SCD (stearoyl-CoA desaturase)
- KLF6 (KLF transcription factor 6)
- ST6GALNAC5 (ST6 N-acetylgalactosaminide alpha-2,6-sialyltransferase 5)
- H2BC5 (H2B clustered histone 5)
- MTSS1 (MTSS I-BAR domain containing 1)
- RAB31 (RAB31, member RAS oncogene family)
- CA12 (carbonic anhydrase 12)
- DNAJC12 (DnaJ heat shock protein family (Hsp40) member C12)
- LDLR (low density lipoprotein receptor)
- MAGED2 (MAGE family member D2)
- DUSP4 (dual specificity phosphatase 4)
- JUP (junction plakoglobin)
- BTG1 (BTG anti-proliferation factor 1)
- ISG20 (interferon stimulated exonuclease gene 20)
- DDIT4 (DNA damage inducible transcript 4)
- DSP (desmoplakin)
- H3C10 (H3 clustered histone 10)
- TSC22D3 (TSC22 domain family member 3)
- ITGA3 (integrin subunit alpha 3)
- NRIP1 (nuclear receptor interacting protein 1)
- CEACAM5 (CEA cell adhesion molecule 5)
- IGF1R (insulin like growth factor 1 receptor)
- RAP1GAP (RAP1 GTPase activating protein)
- ITGA5 (integrin subunit alpha 5)
- SLC39A6 (solute carrier family 39 member 6)
- RHOB (ras homolog family member B)
- H2BC21 (H2B clustered histone 21)
- TXNIP (thioredoxin interacting protein)
- DDR1 (discoidin domain receptor tyrosine kinase 1)
- PPP2R5A (protein phosphatase 2 regulatory subunit B'alpha)
- KLF2 (KLF transcription factor 2)
- TUBB2A (tubulin beta 2A class IIa)
- JUN (Jun proto-oncogene, AP-1 transcription factor subunit)
- ST6GALNAC2 (ST6 N-acetylgalactosaminide alpha-2,6-sialyltransferase 2)
- H2AC6 (H2A clustered histone 6)
- KRT6B (keratin 6B)
- 1060P11.3
- S100A14 (S100 calcium binding protein A14)
- YPEL5 (yippee like 5)
- LXN (latexin)
- EZR (ezrin)
- AREG (amphiregulin)
- ATP11B (ATPase phospholipid transporting 11B (putative))
- RHOA (ras homolog family member A)

Decreased expression (59):
- IGFBP7 (insulin like growth factor binding protein 7)
- C7 (complement C7)
- MELK (maternal embryonic leucine zipper kinase)
- SLIRP (SRA stem-loop interacting RNA binding protein)
- TLCD3A (TLC domain containing 3A)
- MYBL2 (MYB proto-oncogene like 2)
- SAMD4A (sterile alpha motif domain containing 4A)
- MCM3 (minichromosome maintenance complex component 3)
- MCAM (melanoma cell adhesion molecule)
- LIG1 (DNA ligase 1)
- DERA (deoxyribose-phosphate aldolase)
- RFC2 (replication factor C subunit 2)
- PRIM1 (DNA primase subunit 1)
- MCM2 (minichromosome maintenance complex component 2)
- CDC20 (cell division cycle 20)
- MCM10 (minichromosome maintenance 10 replication initiation factor)
- CCNA2 (cyclin A2)
- FEN1 (flap structure-specific endonuclease 1)
- POLE2 (DNA polymerase epsilon 2, accessory subunit)
- RAD51 (RAD51 recombinase)
- RFC3 (replication factor C subunit 3)
- PDGFA (platelet derived growth factor subunit A)
- IGF2BP3 (insulin like growth factor 2 mRNA binding protein 3)
- PTGDS (prostaglandin D2 synthase)
- ATAD2 (ATPase family AAA domain containing 2)
- GINS2 (GINS complex subunit 2)
- CDC6 (cell division cycle 6)
- CDC45 (cell division cycle 45)
- MSH6 (mutS homolog 6)
- SKP2 (S-phase kinase associated protein 2)
- PLS3 (plastin 3)
- DNMT3B (DNA methyltransferase 3 beta)
- CDK2AP1 (cyclin dependent kinase 2 associated protein 1)
- GINS1 (GINS complex subunit 1)
- DHFR (dihydrofolate reductase)
- FABP5 (fatty acid binding protein 5)
- ORC6 (origin recognition complex subunit 6)
- MCM6 (minichromosome maintenance complex component 6)
- LTF (lactotransferrin)
- PCNA (proliferating cell nuclear antigen)
- LDHB (lactate dehydrogenase B)
- CTPS1 (CTP synthase 1)
- CSE1L (chromosome segregation 1 like)
- MCM4 (minichromosome maintenance complex component 4)
- FANCI (FA complementation group I)
- AGT (angiotensinogen)
- TNFRSF21 (TNF receptor superfamily member 21)
- F2RL1 (F2R like trypsin receptor 1)
- CDC25A (cell division cycle 25A)
- IGLL1 (immunoglobulin lambda like polypeptide 1)
- MCM5 (minichromosome maintenance complex component 5)
- HAUS7 (HAUS augmin like complex subunit 7)
- DKK1 (dickkopf Wnt signaling pathway inhibitor 1)
- TYMS (thymidylate synthetase)
- DTL (denticleless E3 ubiquitin protein ligase adapter)
- HSPH1 (heat shock protein family H (Hsp110) member 1)
- FHL1 (four and a half LIM domains 1)
- UBE2C (ubiquitin conjugating enzyme E2 C)
- PPIF (peptidylprolyl isomerase F)
